CRCGN015_HEPG2_48H:J20
Homo sapiens, Harmonizome dataset Carcinogenome Chemical Perturbation Carcinogenicity Signatures

simazine 34.02 um perturbation at 48 h in HEPG2 (Carcinogenome)

Set type: small molecule perturbation
Association: gene-small molecule perturbation associations by differential expression of gene following small molecule perturbation
Measurement: gene expression by L1000 assay

Increased expression (38):
CHMP6, SNX11, FPGS, PPARG, GSTM2, PLA2G3, MAMLD1, HERC6, ISG15, LRPAP1, TUBA1C, EAPP, IKBKE, OCEL1, SPIB, GPER1, PEAK1, CTF1, CHAD, MTM1, MCUR1, AP5S1, SPIN2B, MICA, RAB3IL1,
DCTPP1, TMEM14B, SLC36A1, SCAND1, IFIT1, SASH3, FLVCR2, LGR4, RPS12, ATP2B1, GRIP2, BPIFA1, GREB1L

Decreased expression (20):
- CXADR (CXADR cell adhesion molecule)
- MAFF (MAF bZIP transcription factor F)
- CRK (CRK proto-oncogene, adaptor protein)
- PUF60 (poly(U) binding splicing factor 60)
- MT1X (metallothionein 1X)
- CTNNAL1 (catenin alpha like 1)
- ALDH1A1 (aldehyde dehydrogenase 1 family member A1)
- PSMD10 (proteasome 26S subunit, non-ATPase 10)
- HACD3 (3-hydroxyacyl-CoA dehydratase 3)
- RBM34 (RNA binding motif protein 34)
- LOC124907782 (dual specificity protein phosphatase 22)
- STAT1 (signal transducer and activator of transcription 1)
- GGPS1 (geranylgeranyl diphosphate synthase 1)
- STIP1 (stress induced phosphoprotein 1)
- ANXA3 (annexin A3)
- LIMK2 (LIM domain kinase 2)
- LOC124905743 (low affinity immunoglobulin gamma Fc region receptor III-B)
- CSRP2 (cysteine and glycine rich protein 2)
- ACKR3 (atypical chemokine receptor 3)
- HCAR3 (hydroxycarboxylic acid receptor 3)
